Set: captopril-4585
Species: Homo sapiens
Database: Harmonizome dataset CMAP Signatures of Differentially Expressed Genes for Small Molecules
Set type: small molecule perturbation
Association: gene-small molecule associations by differential expression of gene following small molecule perturbation
Measurement: gene expression by microarray

Increased expression (100):
HNF4A IGLL3P COL7A1 ASIC3 TPMT ESRRG HPR RPL13 GAN CDK2 LDLRAD4 PDPN SMR3A MTA2 AMFR DSG3 TBL1XR1 PPP4R4 KLHDC8A CCDC198 SOS2 DKK3 LRRK1 STATH AP2S1
NNAT CACNA1G COMMD4 TRIM16 GSTT4 CNN2 FAM174B STAT2 CDC5L TCOF1 RAB2A ARTN HNF1B PTGDS PTGER3 B3GAT1 GPNMB TEF SIGLEC8 SLC10A1 AMPH WNT6 SLC30A5 CAMK4 RPL10L
PMS2P4 HNRNPDL DRD2 TAB1 MCM4 ISG20L2 CEACAM7 C8A GPR3 DMBT1 ATP10A WT1 HOXC5 PYY ARHGEF2 EIF5A CCDC28B SGCD LILRB3 LTBP4 TTLL1 NDUFB7 CDKAL1 CLCN6 FGA
PEX16 FAM182B ALOXE3 DAPK2 NCF4 DMP1 RBFOX1 MORC1 TNFSF18 CTSZ VWA5A TRAF3IP3 FGF5 PPP3R1 PMCHL1 FZD1 MYL4 NPIPB15 CACNA1I PRAMEF11 TTC12 CEBPA CD52 DEPP1 PHLDB1

Decreased expression (98):
- VASH2 (vasohibin 2)
- TTBK2 (tau tubulin kinase 2)
- DCBLD2 (discoidin, CUB and LCCL domain containing 2)
- SLIT2 (slit guidance ligand 2)
- DEPDC1 (DEP domain containing 1)
- FOXO3 (forkhead box O3)
- UGCG (UDP-glucose ceramide glucosyltransferase)
- PTER (phosphotriesterase related)
- THOC2 (THO complex subunit 2)
- CERT1 (ceramide transporter 1)
- CCNI (cyclin I)
- FKSG49 (hepatocellular carcinoma-associated antigen HCA25b)
- MED1 (mediator complex subunit 1)
- PLEKHA2 (pleckstrin homology domain containing A2)
- ZNF91 (zinc finger protein 91)
- RSRC1 (arginine and serine rich coiled-coil 1)
- PHACTR2 (phosphatase and actin regulator 2)
- GUSBP3 (GUSB pseudogene 3)
- SUZ12P1 (SUZ12 pseudogene 1)
- CXADR (CXADR cell adhesion molecule)
- HMBOX1 (homeobox containing 1)
- TIPRL (TOR signaling pathway regulator)
- FKBP10 (FKBP prolyl isomerase 10)
- SCYL2 (SCY1 like pseudokinase 2)
- MAVS (mitochondrial antiviral signaling protein)
- CCZ1B (CCZ1B vacuolar protein trafficking and biogenesis associated)
- DNAJC3 (DnaJ heat shock protein family (Hsp40) member C3)
- POGLUT1 (protein O-glucosyltransferase 1)
- OXR1 (oxidation resistance 1)
- ANKRD36B (ankyrin repeat domain 36B)
- XRCC2 (X-ray repair cross complementing 2)
- SPIN1 (spindlin 1)
- PCYOX1 (prenylcysteine oxidase 1)
- ARL5A (ARF like GTPase 5A)
- SLC26A2 (solute carrier family 26 member 2)
- DENND5B (DENN domain containing 5B)
- ESF1 (ESF1 nucleolar pre-rRNA processing protein)
- FAM169A (family with sequence similarity 169 member A)
- KLHL27 (kelch like family member 27)
- SYNJ2BP (synaptojanin 2 binding protein)
- DCAF16 (DDB1 and CUL4 associated factor 16)
- ZNF12 (zinc finger protein 12)
- NPM3 (nucleophosmin/nucleoplasmin 3)
- ZNF652 (zinc finger protein 652)
- USP13 (ubiquitin specific peptidase 13)
- SEMA3A (semaphorin 3A)
- KMT5B (lysine methyltransferase 5B)
- ZNF654 (zinc finger protein 654)
- ING3 (inhibitor of growth family member 3)
- METTL8 (methyltransferase 8, tRNA N3-cytidine)
- TMEM260 (transmembrane protein 260)
- GUCY1A1 (guanylate cyclase 1 soluble subunit alpha 1)
- ANKRD11 (ankyrin repeat domain 11)
- PDP1 (pyruvate dehydrogenase phosphatase catalytic subunit 1)
- CCNT1 (cyclin T1)
- NUCKS1 (nuclear casein kinase and cyclin dependent kinase substrate 1)
- PLEKHA1 (pleckstrin homology domain containing A1)
- MAN2A1 (mannosidase alpha class 2A member 1)
- SCRN3 (secernin 3)
- NFIC (nuclear factor I C)
- ZNF264 (zinc finger protein 264)
- TCAF1 (TRPM8 channel associated factor 1)
- MIS18BP1 (MIS18 binding protein 1)
- LOC100272216
- GLI3 (GLI family zinc finger 3)
- NR1D2 (nuclear receptor subfamily 1 group D member 2)
- RBM41 (RNA binding motif protein 41)
- ZWILCH (zwilch kinetochore protein)
- WWC2 (WW and C2 domain containing 2)
- POLR1B (RNA polymerase I subunit B)
- PSAT1 (phosphoserine aminotransferase 1)
- NFKBIA (NFKB inhibitor alpha)
- FNDC3B (fibronectin type III domain containing 3B)
- UBE2W (ubiquitin conjugating enzyme E2 W)
- ZBTB38 (zinc finger and BTB domain containing 38)
- RPL13P5 (ribosomal protein L13 pseudogene 5)
- RAD54L2 (RAD54 like 2)
- CCDC15 (coiled-coil domain containing 15)
- TSPAN5 (tetraspanin 5)
- ITGA2 (integrin subunit alpha 2)
- ASRGL1 (asparaginase and isoaspartyl peptidase 1)
- ZNF148 (zinc finger protein 148)
- DNAJC22 (DnaJ heat shock protein family (Hsp40) member C22)
- ADAM15 (ADAM metallopeptidase domain 15)
- BBX (BBX high mobility group box domain containing)
- SMG1 (SMG1 nonsense mediated mRNA decay associated PI3K related kinase)
- TGFBRAP1 (transforming growth factor beta receptor associated protein 1)
- PPP1R9A (protein phosphatase 1 regulatory subunit 9A)
- NINJ1 (ninjurin 1)
- BARD1 (BRCA1 associated RING domain 1)
- FZD8 (frizzled class receptor 8)
- SLC38A1 (solute carrier family 38 member 1)
- HELLS (helicase, lymphoid specific)
- NAA15 (N-alpha-acetyltransferase 15, NatA auxiliary subunit)
- FICD (FIC domain protein adenylyltransferase)
- ZC2HC1A (zinc finger C2HC-type containing 1A)
- ASAP1-IT1 (ASAP1 intronic transcript 1)
- HOXA5 (homeobox A5)
